Silenced gene: MGRN1
Species: Homo sapiens
Database: CM4AI KOLF21J CRISPRi Gene Perturbation Atlas, Harmonizome

Up-regulated genes (181):
MTCH1, LXN, SMOC1, SUMO1, GOLGA8J, TRMT5, TMCO2, HAL, CGA, TUBA3D, RNF227, PRELP, SLC35G5, GBP6, SPACA5, MGAM2, PLIN1, KAZALD1, DMBX1, TRIM29, H1-6, CCDC198, NLRP9, FAT2, H3-5,
CHIT1, CERKL, ZNF444, SLC32A1, CELA2A, PCDHGA3, SLURP2, SRPK3, LY6L, PTH2, OR51T1, SLCO2B1, SBK3, LMOD2, UQCC5, HBA2, PLVAP, COX7A2, SPATA4, FAM163A, MAP3K19, TMPRSS15, GNAT3, FKBP1C, HOPX,
RPS3A, PCDHB1, PCED1B, PPP1R3G, PLA2G4D, TNFRSF19, LRRC71, MEP1A, OR2B11, DIPK1C, DSTN, ISOC1, SMIM5, GEMIN5, DUSP12, SPRY1, RGS18, DYNAP, CCDC9B, HTR6, ADGRF5, ZNF142, ITGA11, BAAT, NMUR1,
CCDC73, IL31RA, KASH5, OR2D2, PPBP, SYT15, DMRTC1, AJM1, TNFSF15, CUEDC1, FOXS1, OR5A2, CPZ, PGR, NREP, RNF183, OR1I1, PGLYRP2, C8G, PRR23A, EMP2, PPIA, CEMP1, SSR2, TFAP2C,
PDILT, DMRT2, KRTAP4-1, NANOS2, ZNF728, NUPR1, VSX1, HHATL, TMPRSS12, TPTE, CRX, REXO1, LRRC10B, FAM161B, SOWAHA, SIM1, NCAPD3, ITPKA, DHH, LPO, RAX, SLC12A7, SLC36A3, HSD3B2, TECRL,
ROPN1L, TNNI1, GARIN6, SYNGR4, RPL30, ASIP, WNT6, CEACAM8, ITGB2, RXFP4, OIT3, CIMIP6, TMEM275, SKOR1, HMGCS2, KCNS2, ODAPH, NPC1L1, NACA, CASP5, FTL, GPR37L1, PASD1, NR1H2, SULT1B1,
VMAC, IFITM1, SLC39A7, MRGPRE, PAX9, GFRAL, CLSPN, MAP3K10, AKAIN1, ITGBL1, ZNF229, DIO3, PRODH2, TRIM74, MCCD1, MUC13, ANGPTL8, PID1, KRTAP5-9, SPDYE9, CCL24, CAPRIN2, ERP27, TIMM50, CCL15,
SPATA31G1, CEACAM7, MRPL17, TDO2, SRARP, TNIP3
